Screen: Negative regulators of sonic hedgehog signalling pathway in NIH 3T3
Species: Mus musculus
Database: BioGRID ORCS
Description: Screen for negative regulators of the Hedgehog signaling pathway
Cells: NIH 3T3 (Embryonic Fibroblast Cell Line)
Setup: Timecourse, 24 Hours
Phenotype: regulation of signal transduction phenotype
Library: Brie (mouse) (CRISPRn, knockout, Cas9)
Format: Pool, phenotype screen
Genes scored: 19674
Analysis: MaGeCK
Hit criterion: Score.1 (p-Value) < 0.1
Study: Pusapati GV (2017), PMID 29290584

Hits (3053):
Ptch1 Pdcd10 Ube2m Sufu Tsc2 Uba3 Dbr1 Xpo7 Csnk2b Ddx5 Tsc1 Ccm2 Mettl14 Ddx6 Tlnrd1 Sap18 Dr1 Armc7 Wdr73 Flcn Rbm33 Vps33a Wdr82 Denr Vps18
Kctd5 Prmt5 Gnas Edc4 Pten Tut4 Zfx Nkapd1 Nf2 Vps16 Ints15 Mosmo Lsm2 Trp53 Chaf1b Kctd10 Csnk2a1 Lsm11 Rbm39 Hira 4933427D14Rik Megf8 Ubtf Bptf Naa30
Dohh Hrh4 H3f3b Kirrel1 Zfp827 Rack1 Eef1g Tlk2 Kdm1a Naa35 Cep20 Cdipt Zfp143 Usp34 Dcp2 Mxra7 Ints13 Drap1 Cramp1 Fbxw11 Btaf1 Ints14 Virma Guk1 H2ac22
Grb10 Ift52 Cwc25 Ptpn12 Ift70b Wdr77 Ncoa5 Amotl2 Snapc5 Txnrd1 Ddx42 U2af2 St6galnac1 Sod1 Ints9 Mrpl38 Papola Ift46 Krt31 Myo1d Hgs Rabl2 Taok1 Srsf1 Sox4
Ift20 Dync2i2 Cdc42 Ewsr1 Ints11 Eif5a Nf1 Dync2h1 Dcp1a Msl1 Rsad1 Acsl4 Glmn Ube2f Drg1 Rasa1 Ube2k Gspt1 Ccdc43 Cep120 Ift56 Ube4b Vps11 Uba6 Ppa1
Ift172 Sap18b Zmiz2 Mfap1b Npat Ddx41 Mtrex Vmn1r16 Cd300lb Helz Sf1 Serbp1 Xylt2 Srsf11 Paxbp1 Jmjd6 Ppp1r8 Ccdc47 Sart3 Rnf215 Eftud2 Gm15093 Dhps Cul3 Cltc
Ssbp1 Ttc21b H2bc15 Mars2 Dnajc8 Dda1 Gm11992 Sbsn Tnpo1 Bmpr2 Supt4a Rps12 Itgb1bp1 Pnpt1 Smg6 Sh3gl1 Grk3 Nudt21 Kif3b Cep76 Kansl3 Ogt Esco2 Chd1 Ush1g
Ift122 Dynlrb1 Kntc1 Creb1 Tm4sf5 Eef1a1 Tvp23b Sin3b Krtap4-26 Sae1 Cacng1 Cdk13 Apob Psmb1 Ssh1 Atg7 Pgm1 Pi4ka Nfix Safb Sp1 Cdk9 Ebf1 Fgd4 Krit1
Gnai3 Sp140 Supt6 Arih2 Telo2 Rbm28 Mrps24 Snrpb Ints5 Krt15 Ints10 BC061237 Snrnp40 Krtap4-9 Ppig Sec14l2 Ptdss1 Gemin8 Eaf1 Mrps27 Duox1 Uba2 Hrob Igf2bp1 Ube2i
Supt5 Tmem165 Txnl4a Lsm1 Spink2 Ift80 Myl7 Tubd1 Wrap53 Srsf7 Krt28 Edc3 Nsfl1c Sumo2 Snrpa1 Ccng1 Mks1 Kdm5c Mlx Ccna2 Meox1 Hnrnpa2b1 Krtap9-22 Vmn1r107 Zfp638
Cnot12 Hyls1 Crtam Wbp2 Qrich2 Clns1a Tcam1 Fry Ipo7 Skic3 Or2z9 Snx9 Wdr81 Tuba1b Ppil1 Nars2 Rtf1 Ndufa5 Atp5mc1 Rps24 U2surp Gmeb2 Znhit2 Cep164 Mrpl23
Rest Ints6 Phf5a Pdk2 Ube3c Mug2 Setd2 Nsun4 Xpo1 Ube2h Nsl1 AY358078 Tsx B9d1 Or1e21 Itgb3bp Myh13 Hcfc1 Szrd1 Prelp Tmem106a Ina Srgap2 Acly Fzd8
Taar4 Edrf1 H4c17 Taf12 Ngdn Krtap9-1 Cars1 Zfp575 Ddi2 Wdr5 Tbc1d22a Scgb2b26 Jdp2 Gjc2 Rnf146 Mcrs1 Rps29 Ctdnep1 Tbxas1 Ngly1 Vmn1r25 Chmp3 Il31ra Grcc10 Cep112
Snrpc Sf3b5 Mettl2 Armc5 Or6d12 Abl2 Gm2663 Cep83 Dync1h1 Apol10b Ei24 Rasgef1c Vps53 Vmn1r178 Hk2 Or2ak5 Ankrd49 Copb2 Igfbp1 Bcl7b Mettl4 Abhd16b Ap3b2 Fam53a Zfc3h1
Krtap4-21 Senp8 Cop1 Faiml Gas2l1 Cd300ld5 Htatsf1 Tpt1 Cdc73 Ccdc88c Dab2ip Ercc3 Nup58 Galk1 Prkra Vmn1r40 Cpsf4l Ubald2 Zc3h14 Nup133 Txndc11 Snai1 Phf23 Rhox4c Atpaf2
Dync2i1 Fam98b 2300009A05Rik Ano3 Try5 Gm15127 Stat5b Rsbn1 Cope Sclt1 Ttbk2 Hsd3b6 Sf3a1 Krtap2-22 Or5p5 Rttn Chrna1 Serpina6 Xbp1 Atxn10 Chchd1 Abce1 Noc2l G3bp1 Pou2f1
Tdpoz7 Tyk2 Tle1 H2ac4 Dis3 Tbc1d32 Mlec Rrp9 Arid5b Patl1 Krtap9-3 Dhx58 Bzw1 Cngb1 Ift57 Krtap2-20 Trim65 Srrm1 Kif12 Gm9376 Zc3h13 Btbd35f28 Stat3 Adprh Gh
Sec11c Cdc26 Gpatch8 Aurka Tas2r116 Timm22 4921536K21Rik 1700018B08Rik Aspscr1 Rragc Bbln Retn Nop16 Adap2 H4c18 Nup54 G6pc3 Zc3h4 Cd300lf Wfikkn2 Abca5 Dynlt1c Morn1 Snapc1 Clba1
Stil Dynll2 Scpep1 Stard3 Snrpe Or10k2 Bpifa3 Ints2 Themis3 Vmn1r251 Zfp217 Oip5 Rps6 Dpagt1 Faf2 Ncapd2 Asf1a Mrm3 Spag9 Gprc5c Rps26 Ang4 Rbm15 Tomm20 Krtap4-7
Fasn Urad Samtor Ext2 Cops6 Lsm4 Mepce Rcl1 Gatb Dnah2 Cul9 Eral1 Snx20 Slc16a5 Tnrc6c Aarsd1 Tbrg4 Tpm3 Dctn1 Fibcd1 Eri3 Rtn4rl2 Zmynd8 Stat5a Tmem41b
Scgn Rnf17 H2ac13 Cnot9 Apoh Baiap2 Prl3d2 Slc2a6 Slc29a1 Mrgbp Scp2d1 Nae1 Or4c104 Cd300e Wfdc11 Prpf31 Nptx2 Coil Ccnk Rpl23a Gja1 Gpr17 Eda2r Elof1 Brat1
Yars2 D1Pas1 Or2a7 Hspd1 Ofd1 Nxf2 Or2y6 Nrp1 Zfp560 Ikzf3 Brip1 Rad9b Nfatc1 Rps28 Inpp5b Snrpd3 Hes7 Dgkh Taf15 Steap4 Snw1 Usp51 Or4c31 Mroh2a Krtap27-1
Pex2 Cdc42se1 Nelfb Rpl24 Prpf19 Dcun1d3 Ap2m1 Garin2 Slc60a2a Ssu72 Rpl14 Snapc3 Krr1 Mitf D130043K22Rik Aipl1 Mat2a Cxcl16 Atp6v1c1 Lgsn Kif7 H2bc7 Or2y11 Ip6k3 Or52e3
Chmp5 Thbs4 Sec14l1 Eif3e Ctr9 Pop1 Pgls Ndufb9 Ubn2 H2bc22 Nfib Hnrnph1 Pla2g2c Togaram1 Ankrd40 Irx1 Kat8 Plekhm1 Rbbp4 Arrdc1 Tuba1a Efcab9 Mybl2 Rftn1 Dusp2
Gabrp Tmub2 Dtx4 Tgm2 Apbb1 Gtsf1l Gm10662 Cilk1 Krtap4-13 Romo1 Cypt2 Krtap31-1 Lsm10 Tbcd Ppil4 Tbc1d31 Fbxo39 Ascc2 Larp1 Pnn BC028528 Gipr 4930453N24Rik 4930562C15Rik Dnajc2
Tmem214 Med18 Ints8 Sanbr Fbf1 Afm Gm10220 Copz2 Uhrf1 2310033P09Rik Rpl5 Or4k15c Unc119 Pgf Tlcd2 Cyfip2 Cdc123 Napg Cdh17 Zfp213 Cxxc1 Limd2 Arhgap35 Krtap4-6 Igfbp4
Gas1 Kif3a Tmem107 Abca6 Slfn2 Axin2 Or2aa1 Csmd3 Syf2 Mafg Dhrs7b Nras Gkn2 Rif1 Cygb Alox5 Fanci Gsk3b Mettl3 Coro7 Elp4 Lin54 Endou Slc4a5 Helq
Dusp9 Snapc4 Or5w12 Vdac1 Prim2 Sgms1 Vmn2r91 Derl1 Mrpl12 Msx2 Ash2l Med9 Mgat4b Fam216a Gemin6 Cul5 Sec24d Pdzph1 Cd209c Fam171a2 Ubap1 Pimreg Zbtb7a Orm3 Ppm1g
Atp6v1b2 Abl1 Qrfp Timm10 Ankfy1 Ndufaf8 Pde6b Scn2b Smo Rpl39 Haus7 Vmn2r41 Amy2a4 Lipk Ift140 Armc9 Lgi4 Chd8 Gapvd1 Fam53b Slc16a1 Cdt1 Dhx36 Tmem59 Naf1
Tas2r137 Rgma Ubr5 Tor1a Map3k21 Bud13 Tfap2a Rnf41 Rpl38 Nudcd2 Lpp Etv4 B9d2 Cidea Zbtb11 Vamp5 Foxj2 Snx11 Gemin7 Ctsz Uqcc2 Actg2 Ndst2 Ubr3 Cdc42ep2
Marcks Scarf1 Wdr19 Pus10 Ythdc1 Ppm1b Lcmt1 Setd1a BC005624 Hnrnpk Klk1b3 Prpsap1 Ccdc54 Phf11d Ell Zbtb46 Rnf214 Zscan29 Uqcrfs1 Lrig1 Mbl2 Nsd2 Sppl2c Hic2 Vmn1r19
Sstr2 Tedc2 Vmn1r226 Pcmt1 Adam10 Orc6 Ankrd12 Cherp Pdcd7 Slc39a11 Uqcrq Chchd10 Pag1 Cd300lg Mrpl35 Zfp867 Atp10a Syt10 Pla2g4b Ddah2 Tnpo3 Eva1a Pramel22 Krt36 Cog1
Pik3r5 Timm44 Cul1 Lrba Atp2a3 Acot2 Coro6 Ltc4s Mfap4 Scap Ankrd52 Scgb2b17 Stac Iqgap2 Or4d2b Chst14 Bloc1s2 Ppia Phox2a Cenpv Rasl10a Rab1a Snx14 Chchd4 Cdk2ap1
Snrnp70 Ints4 Ift74 Lancl2 Epn3 Bank1 Smim1 Trappc3l Ier5 Idi2 Nherf2 Plppr4 Gtpbp2 Serinc2 Golga2 Slc6a6 Ints3 Pelo Smc2 Ttc14 Eef2 Rpl35a Hoxa3 Or5m10b Ptchd3
Tspan14 Ppp1r18 Meis1 Castor1 Kcna7 Vmn2r40 Slc25a31 Fam43b Itgae Supt7l Snrnp35 Pole4 Dph3 Nags Copg1 Hs3st3b1 Wfdc18 Clpp Yae1d1 Or8d1b Sh3yl1 Skic8 Snta1 Dlx3 Rundc3a
Trim47 Myo1c Tspoap1 Pla2g3 Mapk15 Ccdc182 Tmc5 Myc Recql5 Wap Mtfp1 Krt34 Zscan4d Usp49 C3ar1 Eme1 Or4m1 Shisa8 Atp8b2 Mob2 Sgca Naa38 Ankrd10 Hoxb8 Btbd9
Krtap4-22 St6galnac2 Cnot10 G6pd2 Wiz Ifna5 Mtmr6 Cenpk Zfp773 Spmap1 Ythdf3 Pfdn5 Mrpl33 Uimc1 Psph Hacd3 Aamp Or2y15 Prm2 Stk25 Vmn1r82 Picalm Lrrc75a Noxa1 Gga3
Usp7 Phf8 Sptbn2 Cd2 Pard3 Btbd17 Gfra4 Rab26 Trim15 Slc29a3 Nfx1 Itga2b Nr2c2ap Map10 Gm14744 Pramel24 Ccdc6 Trim62 Adgrv1 Jak2 Wnt3a Zim1 Ccn4 Nelfa Or6k2
Arhgap27 Sp7 Mpl 1600014C23Rik Hs6st1 Hcrt Hikeshi Mfap1a Trarg1 H3c3 Cenph Hspb9 Skic2 Poll Zfp710 Ece1 Rgs9bp Pramel13 Gapdh Krtap4-8 Gpatch1 Plekhh3 Plk5 Hlx Mrnip
Zc3h15 Hcn1 Clic1 Odf4 Rusc1 Pkm Tbca Tpd52 Kcmf1 Sox12 Polg2 Kdm1b Mif4gd Slc47a2 Slc6a3 Myo16 Rin1 Shisal2b Kif17 Ufd1 Bhlhb9 Or5p80 Atg14 Gpr149 Cirsr
H2ac21 Adam28 Or10p21 Rps3a1 Cabp7 Yme1l1 Or2y10 Or4a71 Cse1l Prss22 Usp14 Ccl27b Ap2s1 Ankrd13c Rpp38 Shfl Vmn2r10 Robo3 Cnnm1 Tenm2 Mpp1 Trim80 Kcnh4 Ace Arrb2
Mapk13 Or3a1d Cysltr1 Ube2o Slc36a3 Utp6 Spats2l Ptpra Cog7 Map3k5 Appbp2 Kras Unc13d Tbcc Pik3ip1 Gm5169 Or1e25 Scrn1 Sstr1 Ldhc Cutc Atp2a2 Pnoc Topbp1 Ppme1
Rpl18 Zfp668 Ralgapb Ankrd48 Gm15097 Plag1 Eif4ebp1 Lingo3 Mtnap1 Krtap3-1 Mtr Spop Cibar1 Nacad Sgsm2 Abcd3 Mbd6 Ptgis Zfp451 Foxp2 Ckap2 Aanat Fbxl5 Or2t46 Acbd5
Cfap52 Spmip9 Fam110a Tmcc2 Cyp7b1 Dzip3 Rbm14 Zc3h8 Pex13 Ddx3y Speer4a2 Pa2g4 Cdk4 Maf1 Becn1 Tamm41 Efemp1 2610008E11Rik Csn1s2b Dnm1l Sgms2 Fkbp1a Epc2 Bysl Ryr2
Hat1 Mrpl55 Cnot11 Ubb Mrps25 Msl3l2 Sephs1 Ly6g5c Tmem131l Or4p21 Acaca Adamtsl4 Nudt12 Gdpd1 Epm2a Ccdc42 Vmn2r17 Txlna 1700020A23Rik Phb1 Uqcc4 Or1e34 Amy2a5 Fnip1 Cant1
Slc1a4 Vps4b Ube2n Tgif1 Hspb8 Smc4 Or2t48 Prpf39 Lgalsl Krtap1-3 Hap1 Hand1 Grk6 Ramp2 Cops7b Crxos Ern2 Hjurp Hint1 Cdc42se2 Tnnt2 Pepd Zfp503 Cep95 Calu
Spred2 Pcbp4 Gstt3 Lig4 P3h2 Tsr1 Ift54 Hsf5 Ackr2 Hadha Fcrl1 Rnf44 Bloc1s4 Acap1 Myo15a Nucleolin Cdk5rap3 Pde2a Nfatc2 Tubgcp3 Samd11 Pigt Prss1l Gm3500 Zfp3
Mycs Akr1d1 Smurf2 Or2n1b Plac1 Arid2 Htra3 Mcts2 Spryd7 Vmn1r68 Parp3 Glis1 Nrp2 Tmed10 Gabrg3 Bola2 Nup98 Aff1 4930524B15Rik Cdc50a Hinfp Zfp207 Piwil1 Timd6 Erv3
Tuba1c Acod1 Smarca5 Zfp287 Sack1d Rab42 Ten1 Pcdhga9 Ypel3 Mdh1 Rhox2c Cd300ld4 Krt5 Pde4a Atcay Taf5l Atg4d Anln Cox17 Rps2 Klhl25 Krtap5-3 Zbtb2 Stmn2 Gabrr1
Ercc2 Xdh Llgl1 Disc1 Krtap19-1 Abcd4 Pnmt Iws1 Rbm27 P2rx5 Psmc3ip Nedd8 Or2r2 Slc25a44 Bcl9 Ggnbp1 Chsy3 Gfi1 Med1 Ntn4 Cnot6 Pabpn1 Pitpnb Ovol1 Thrap3
Arsk Pygo1 H2ac8 Luc7l2 Sirt5 Or2at4 Traf3ip3 Cpsf7 Vmn1r208 Thoc2 Rps27 H2ac7 Scaf4 C2cd4b Slc17a4 Dennd2d Gpatch11 Mycbpap Pibf1 Or7g31 Ahnak Top2a Lamb2 Cript Ebf3
Ggct Miso1 Slc25a23 Vmn2r53 Slc31a1 Krtap4-23 Klk11 Sco1 Tut1 Cab39 Gpr88 Ptpn23 Nipsnap1 Inhbb Lsm5 Vps50 Vmn2r32 Cntnap1 Nme2 Vmn1r215 Dynlt1b Utf1 Slc39a1 Syk Cyp2a22
Inpp5e Tcf20 Snrpg Birc6 Suv39h2 Dnajc15 Gcnt2 Hs3st2 Tagln3 Fam133b Rnf185 Gpbp1 Fam24a Ube2c Rab34 Sox13 Lipi Trim71 Kank4 Clasrp Mettl23 Pramel19 Pdcd2 Nudc Tmc1
Ism2 1700109H08Rik Prr12 Zfp474 Dus3l Or1d2 Slc39a10 Cfap70 Defb26 Pdcd1 Ptgs1 Hsd17b12 Dmwd Commd7 Rbm17 Ccl1 Epgn Mcat Or1n1 Or8g17 Gm10413 Per1 Kmt2d Oas1d Ap3m1
Tm6sf2 Or7g28 Or5ak22 Krtap4-2 Pcdha6 Ube2w Sapcd1 Tescl Srf Tardbp Or1e35 Trp53inp2 Tada2b Smarcc2 Gemin2 Tsc22d3 Fuz Ucn Clcn4 Fstl4 Flrt1 Noxred1 Ust Alpk3 Rnf19b
Ss18 Klri1 Tyms Snrnp200 Obox1 Spdl1 Timeless Klrb1a Odf2l Hmgxb3 Tyrp1 Itm2c Slc7a6os Cfap144 Hes1 Atg101 B4galt5 Pdap1 Slc38a12 Rpl21 Loxl1 Gm10375 Adam2 Pm20d2 Jun
Prl6a1 Sdhc Spata31d1b Eras Psme3 Ercc6 Lyrm9 Galnt16 H2ac19 Cenpq Ccdc160 Fndc11 Evi2a Mrpl27 Ppp1r10 Cplane1 Ccser1 Gm12695 F2rl2 Sbf1 Dusp3 Prrx1 Mif 1700129C05Rik Cisd3
Or2y8 Aph1a Dbt Mrpl36 Inpp5j Atp6v0b Trpc1 Fdx2 Selenom Msi2 Dynlt2b Impdh1 Cubn Pitpnm3 Mbd2 Sec16a Tmem256 Bscl2 Iqgap1 Or4s2b Rnf222 Tshz1 Synpo2 Bod1 Pdpk1
Tmem17 Ift70a1 Abcf1 Rwdd3 Prrc2a Or10d4 St6galnac4 Or51a25 Tjap1 Dnajc22 Gpn2 Hsd3b2 Slc22a19 Ecd Trpv6 Dnase2b Kank1 Yars1 Gpr25 Vcam1 Rnf8 Spata16 Plaa Mapt Ik
Ppan Mucl2 Zfp383 Ppil3 Or2b11 Btd Lag3 Arl10 Syngr2 Lyl1 Mrpl46 L3mbtl2 Rspry1 Abca8a Haus2 Sez6l Zfp609 Lamtor3 Camta2 Vmn1r15 Rab9 Snx21 Or8g36 Pknox1 Gpr3
Tacr1 Timm50 Lrrc14b Odad4 Rad50 Lix1l Cndp2 Cfi Bag2 Serinc4 Or52d3 Cuedc1 Dclk2 Vezf1 Krt8 Zfp652 Neurl1b Rhoc Rnf26 Or3a1 Magohb Osgin1 Zfp934 Mtpap Prr11
Vmn1r80 Lsm7 Txnl4b Tcerg1l Mrps34 Nkx2-6 Rps20 Crat Hoxb6 Fdxr Ddx46 Akap6 Etnk1 Or10a4 Vrk2 Grm3 Or4c123 Foxc2 Mindy2 Klhl24 Osm Psmc1 Dnaja3 Zbtb32 Cav3
Zbed3 Ncapg Lpcat1 H2al1m Or51g1 Pxmp2 Zfp982 Usp24 Kpna2 Lta Tefm Or2a5 Mrgprb4 1110038F14Rik Igfbp3 Gadd45a Slc32a1 Mbtd1 Armcx3 Slc12a6 Sf3a3 Fxyd6 Unc13c Zfp963 Fam114a2
Or5g29 Actr10 Usp26 Eif3c Myo9a Dlg4 Ttll8 Samd4 Cts3 Krtap2-4 Zfp696 Aqr Atp4b Stx8 Atrip Tpbgl Cldn34c4 Luzp2 Hoxd3 Pgam2 Defa22 Kcnip2 H3c14 Rbx1 Thoc3
Gins1 Fryl Dgkd Gm2897 Ythdf1 Defb43 Shb Shf Rnf2 Rdh11 Gfy Amdhd2 Tjp1 Ccl21d Nudt14 Umodl1 Cep350 Cdin1 Gata4 2700049A03Rik Nme1 Tmed1 Pfas Specc1l Kbtbd3
1700012B07Rik Rnasel Hexim1 Mapkap1 Cmip Ivl Or13p5 Zfp639 Dpp7 Enpp3 Cib4 Cdca7 Gon4l Emilin2 Tnfaip6 Slc25a19 Nudt15 Tnfrsf12a Vars2 Krtap3-3 Gnl3 Atxn7l3b Or9q1 Efcab15 Sec61g
Ccdc12 Mn1 Hsp90ab1 Tcp10c Slbp Pcdhb2 Rad52 Nid1 Zfand2a Spaca7 Fam177a2 4933428G20Rik Or1e19 Tgfb3 Aplnr Cox7b Cars2 Ackr5 Lpgat1 Slc36a2 Tmem150b Sult1d1 Or6c68 Fbxo7 A3galt2
C1qtnf1 Ercc5 Sec24a Gjb5 Rfx3 Pwwp3b Rbak Sft2d2 Unc93a Hnrnph2 Nrg1 Fastk Pik3c2a Klf12 Nat9 Cycs Tfdp1 Anapc11 Srpk3 Fbxo21 Memo1 Tmem51 Amhr2 Armh3 Slc9a4
Zfp984 Gfpt1 Slc27a2 Or5c1 Cdnf Pde6d Rcor1 Ubp1 Ubr4 Zbtb43 Dgke Abcb6 Cd70 Kmt5a Tmem69 Cmtr1 Plxna1 Tex13a Or52ab2 Reep2 Asb6 Gpr171 Kcnab3 Ggact Cdyl
Rpl8 Slc6a20b Or2y17 Zpbp2 Ramp3 Efr3a Ythdf2 Stim2 Kbtbd4 Rhox1 Lrrc8d Scrn2 Riok1 Med13l Zfp956 Tdrd3 Cxcl5 Sgf29 Or7e166 Gm7168 Dvl1 Ccdc121rt1 Ndufb2 Lrrc55 Ccn6
Cacna1d Krtap9-21 Tmem19 Gm5797 Tox4 A630001G21Rik Tcirg1 Slc30a4 Arhgap10 Abcc1 Pes1 Kremen2 Aldh3a1 Cdk12 Or2w1 Mterf1a Plagl2 Clca2 Rtl8b Trpv1 Dnajc7 Rho Pola1 Taf7l Siglecl2
Cul4b Bri3 Phpt1 Poc1a Srr Or10g1 Ptprf Or4k52 D17H6S53E Or51f1d Hsd17b4 Ttll11 Arhgef7 Ebi3 Or13e8 Rnase6 Mrpl19 Etf1 Ttll2 Serhl Cpeb2 Or5m8 Spr Igfbp5 Hmcn1
Slc7a10 Eif2s2 Dpp8 Myo10 Htt Apeh Krtap9-20 Tube1 Lgals3 Ms4a4b Evi5 Fam229a Mterf4 Or1j20 Lrp1 Slc23a1 Ttyh2 Or8k20 Phyhip Tulp3 Nt5c3b Galnt2 Nup107 Pik3c3 Lonp1
Fes Irf1 Cpt1c Fam168b Rsph3b Or8j3 Wipf2 Pwwp2a Cnrip1 Dad1 Capn8 Esp34 Scgb3a1 Hmmr Brinp1 Mlh1 Prex1 Lypd1 Pxylp1 Rdh9 Casp8ap2 Obi1 Ptgfrn Fbxw26 Slc4a4
Hbegf Cd68 Or1e22 Clip1 Emg1 Pip4p1 Fntb Cacna1i M6pr Elmo1 Srxn1 Adtrp Fam120c Rhobtb1 Stip1 Galnt10 Or6c209 Sh3bgrl3 Ralgps2 Mtx2 Cbx1 Oas1f Wnt9b Ska2 Cpap
Cox8a Acsf3 Or9g20 Ttc27 Frg1 Slc4a2 Tent5c Gngt2 Zap70 Srrd Tdpoz5 Ccnd3 Hoxb3 Or9g3 Krtap2-21 Gpr84 Hscb Hba-a1 Cgrrf1 Amz1 2010106E10Rik Lin52 Zfp266 Enox2 Trim17
Arpc1a Rnpep Selenoi Wtip Marchf8 Dync1i1 Smim35 Kctd13 Barhl2 Vmn2r84 Evpl Trim75 Ftsj3 Txnl1 Ddx11 Dpysl4 Hoxb2 Zfp334 Zfp341 Nell2 Pex5 Nmur2 Cpsf6 Or1r1 5031410I06Rik
Syngr3 Vash1 Vmn1r86 Kctd1 1700020L24Rik Scamp1 Spc24 Rabggta Krtap6-2 Tspan2 Ccdc120 Cyp2j8 Or5d35 Snrk Rnaseh1 Ppp1r9a Tnni3k Muc5b Rangap1 Prim1 Tasl Crhr1 Pla2g4e Uba52 Krtap17-1
Ccdc187 Nek8 Adgrg3 Chaf1a Angptl2 Tlr1 Rnpc3 Nln Cacnb1 Rnf138rt1 Mplkipl1 Zfp69 B3gnt9 Csf3 Meioc Apoc1 Erln Wrn Rpp25l Vmn1r77 Vxn Vav1 Zfp566 Mccc2 P3h4
Usp15 2310030G06Rik Upp2 Phlpp1 Vapb Dnah9 Clec2i Ndc80 Glrx3 Trappc6a Ccdc62 Ang5 Tmem253 Defa40 Haus3 Clec1a Plp1 Cpeb1 Or2ad1 Ube2j1 Clptm1 Or51a8 Cidec Xrcc3 Rasl11b
Nectin1 Mapk9 Dbpht2 Dnai2 Agr3 Mdc1 Slc30a7 Fbrsl1 Cblif Stag1 Ttf1 B4galnt3 Amigo3 Dido1 Spty2d1 Pnliprp2 Kcnk12 Mfn2 Fam149a Vmn1r209 Pdyn Nop10 Atp5po Swsap1 Lpin1
Mrgprd Pusl1 Miga2 Zc3h18 Adra2c Pcmtd2 Calr4 Gm13057 Evc Xkr6 Otol1 Tdpoz8 Glycam1 Fgf11 Cldn15 Taf4 Actl7a Ucma Nrbf2 Lsmem1 Htr4 Rbm18 Med24 Pex1 Nfyb
Paqr6 Il1rn Arsj Idnk Ube2v1 Sptan1 Atp10b Slc67a1 A4gnt Cdr2l Ssxb5 Ccdc117 Plxdc1 Cd6 Cxcr3 Actg1 H4c8 Igf2r Crb2 Susd2 Nefh Zfp418 Fcrl5 Or55b3 Amer2
Tpi1 Uros Cnpy4 Alyref Ptk2b Myo7b Uqcr10 Nckap5l Vmn1r17 Dapk2 Cdc34 Dmrt2 Mmachc Mfng Tmem170 Nat8l Onecut2 Dydc2 Trmt11 Cplx1 Izumo1r Smap1 Vmn1r126 Epha8 Alg1
Phb2 Btnl2 Snx33 Pramel47 Spin2c Atg9a Dnase1 Reps1 Sh2b2 Lypd6 Mpc2 Slc13a5 H2ac24 Dynlt2a3 Mga Anks1b Mrpl51 Cpne9 Or5t9 Mc5r Trak1 Nek6 Fbxo47 Cables1 Map3k1
Rhobtb2 Ghrhr Psme2 Egfl7 Zcchc10 Mrpl22 Or1ad6 Bbs4 Sf3b3 Marchf10 Fam162b Tor1aip2 Efna1 Vmn2r77 Arhgef1 Pus7 Gm13288 Or10h1 Kir3dl2 Nps Map3k3 Cxcr1 Glp1r Clec10a Or5h17
Hspa14 Zbtb12 Rbfox3 Riox1 Pym1 Atp6v1g1 Adh6a Apof Smpd1 Spink5 Insm2 Vmn1r11 Bltp2 Fbxo45 Hmx3 Tceanc2 Rxrb Hoxb9 Gga1 Tnk1 Btbd35f11 Serpinb9g Mup21 Or4c15 Spint1
Plrg1 Tmem52 Hk3 Sfpq Dusp4 Tas2r114 Mkx Rab40c Mutyh Tmprss11e Or5ak24 Hsd3b7 Tlcd1 Tmem151b Bloc1s6 Hic1 1700012B09Rik Ccdc60 Vwa7 Polh Vmn1r237 Slc5a10 Etfrf1 Notch2 Tk1
Prdm13 Gm13889 Zfp951 Stac2 Mfn1 Ahsg Fgg Pak6 H2ac6 Rtel1 Anxa6 Snap91 Pdk3 Abca8b Il34 Tmem220 Chodl Samd10 Or12e10 Cers5 Timm29 Cbfb Ppp1r21 Cfap97d1 B3galt4
Trpd52l3 Bcl2l10 Inpp5k Or1j13 Cdca3 Rnf130 Ankmy1 Stx7 Krtap4-20 Slc39a13 Frey1 Lonrf3 Pcdhb22 Rbmx2 Triobp Gm10406 Rassf5 Rpl27 Cftr Pacsin2 Fxr2 Art3 Cmklr2 Fyco1 Bltp1
Snx22 Epha2 Tfpi Defb29 Wnk4 Cdc37 Prorsd1 Begain Cc2d2a Oard1 Tmem101 Grwd1 Myh15 Tgfbr3l Myo19 Arl8b Gys1 Tapbpl Or51ab3 Pip Rpgr Gan Amacr Cacna1g Col27a1
Pef1 Tldc2 Nrxn3 Paqr7 Zfp879 Lrrc45 Arl1 Resp18 Pias3 Or8b1 Ly6g6d Ripor3 Slc72a1 Synm Mrpl17 Sde2 Ttf2 Phf12 Ggt6 Rmdn2 Abhd15 Ssxb3 Ppp1r9b Wdr37 Mitd1
Unc93b1 Stfa3 Fzd1 Atp6v0d1 Ogdhl Nup155 Or1e26 Cep19 Chka Ddb2 Elf5 Esp6 Gata2 Aar2 Cdkn2a Krtap4-16 Usp37 Ubl3 Topors Gng14 Nrxn1 Or4c109 Poln Reck LTO1
Upp1 Scml4 Glra1 Trpc6 Sack1g Ccdc174 Dnase1l2 Gtsf1 Ugt2a3 Tas2r129 Ovol2 Mrap 1700020N15Rik S100a3 Map1lc3b Cpq Pde4dip Map3k4 Mycbp Dnajc3 Ppif Mettl17 Nkx2-2 Fmo1 Cby1
Vmn1r81 Slc7a7 Vmn1r54 Septin8 Or8g26 Actr3 Fsaf1 Spag1 Rfx5 Ppm1k Gaa Srebf2 Phax Triml1 Adra1b Tff2 Orc1 Actb Plin1 Sh3d19 Selenos Ccl7 Kel Atp6v1h Nucb1
Avp Rars2 Ppwd1 Trh Tbkbp1 Eid2b Slx9 Pcdhb8 Haao Net1 Foxj1 Wdpcp Krtap5-20 Hmga1 Pitpna Dusp14 Phc1 Ccne1 Cxcl13 Gstp1 Ggn Psg17 Dhrs11 Sema3a Add1
Smarca2 Rp1 Gtf3c5 Traf2 Zp3 Slc29a4 Tcstv3 Cwc22 Zfp507 Sart1 Snrnp25 Prss12 Myadml2 Araf Fmn1 Kat2a Pcnx2 Ddost Hsf2bp Ccpg1 Polr3k Hsd17b10 Il17ra Atp5mg Kcnh1
Ubxn4 Actl6b Semp2l1 Tdpoz2 Rhoa Prtn3 Fen1 Dpm2 Abca9 Oacyl Cntnap5a Mettl21e Tasor Vmn2r73 E2f8 Rin3 Rhot2 Rgs4 Fndc3a Krt33a Vmn2r6 Vmn2r21 Elp5 Or8k21 Gpi1
Zmym5 Tesk2 Vcf1 Gbp7 Tnnc2 Ddx59 Helb Dnaja1 Alppl2 Gal3st2 Gm128 5730455P16Rik Or2a20 Rpp21 Pde1a Sars1 Mindy4 1700003E16Rik Ralgps1 Lrrc34 Mfsd8 Sgcd Or2y1f Neurl3 Runx2
Sema4g Atp8b3 Vmn1r34 Ubap2 Adamts4 Tanc2 Mbp Poc5 Rbms2 Cnbp Mafb Fam20a Apba2 Mlst8 Or8h10 Tango2 Zfp987 Ca10 Dhx8 Cfap20 Polr2i Eef1akmt1 Hint2 Btbd35f15 Nlrc5
Enox1 Pgbd1 2610524H06Rik Rhag H4c4 Dnph1 Sv2c Fkbp10 Kcne5 Stn1 Klhl38 Vps39 Fbxw8 4930578I06Rik Wdr26 Ilf2 Ocm Nfyc Cimap3 Or5b109 Ptger3 Bmp8a Ldlrad2 Tmc7 Slc2a2
Pyroxd2 Gfra2 Gm14151 Rbm8a Or51a6 Dph7 Lif Tspan11 Mapk1ip1l Tcn2 Nrde2 Sh3pxd2b Bag4 Gatc Faah Oas1e Mon2 Tekt1 Prdm11 Gpr27 Mecr Grk5 Rhot1 A630095N17Rik Or52z13
Pik3r4 Or10ak11 P2ry6 Rimkla Pcolce Or8b1c Scgb2b3 Polr1b Ebag9 Fndc4 Sh3glb2 Lyst Rgs1 Slc35b3 Rgs7bp Neo1 Cenps Rhbdf2 4921524L21Rik Yipf4 Tarm1 Vmn1r236 Or4d11 Wars2 Tmem102
Gemin5 Nanog 4930407I10Rik Or6b13 Siglecg Lce1i Ddx20 Ss18l1 Akap8l H2ac25 Nxf7 Arhgdia Bcorl1 Dazap1 Lnpep Slx4 Arhgef10 Llgl2 H2-Q4 Pnrc1 Wdr5b Ypel2 Ssxb13 Aldh1b1 Ulk1
Synrg Kcns1 Foxr2 Gsx1 Gm5935 Bcl2a1c I830077J02Rik Fbxl19 Stx6 Sowaha Rnf5 Mmp25 Carm1 Fmr1nb Tbr1 Zcchc9 Xtbd1 F11r Ednrb Igf1 Ugt3a2 Nek9 Ttll6 Rprd2 S100a4
Ccl2 Trim52 Tcstv2c Or4c103 Ctsh Mgat5b Ufm1 Dusp18 Or2ak4 Spink8 Mesp2 Spns3 Ssxb15 Adgre4 Idh3a Tdrd5 Wwc2 C1qtnf7 Rnf135 Glod4 Mlana Slc13a3 Dcaf1 Zbtb34 Akr1c14
Gosr1 Vmn2r9 Irf3 Psmg4 Dlgap3 Golga7 Zdhhc21 Nrn1 Or2y12 Manba Henmt1 Vmn2r56 Pde11a Or5p81 Ado Shkbp1 Krtap10-34 Gpat2 Ufsp2 Tnfrsf1b Pkdcc Tcte2 Ern1 Wdr64 Adgrg2
Or11g26 Nos1ap Ints1 Actn2 Tnfaip3 Pgk1 Echdc2 Urm1 Arhgap11a Fmo2 Sox6 Grin2c Bbs7 Ass1 Pofut4 Speer2 Tysnd1 Evi2 Uck1 Or6f2 Gkap1 Xpo4 Gnao1 Zfp738 Or6c215
Prl2a1 Cep295 Or8b101 Rgs14 Map1lc3a Supt20 Pon3 Col8a2 4930563M21Rik Pafah1b2 Dlx5 1700123O20Rik Spaca3 Spon2 Pde5a Pdc Coa7 Nat8f7 Tsen34 Vmn2r75 Tmem216 Nkapl Plch1 Zrsr2 Trnt1
Dzip1l Lpcat3 Plb1 Canx Tsnaxip1 Cdk6 Adcy1 Cactin Foxo3 Il22ra1 Lasp1 1700018F24Rik Tbc1d10b Tmprss13 Zc3h6 Ppib Tas2r113 Eif4e3 Fam3b Snph Clps Gm10408 Spns2 Gabrr2 Caskin2
Zfp239 Chtf18 Cmss1 Txnrd2 Or4a70 Nuggc Cep162 Slc38a1 Pkig Socs6 Adad2 Celf5 Defa25 Ltf Agap3 Atg10 Zfp771 Saraf Ccdc158 Lypd4 Atoh7 Gcnt7 Tmem11 Smim19 Defa2
Smim3 Arc Aqp11 Rnf126 Ncapd3 Ubl5b Capza1 Ppih Zfp966 Sox30 P2ry10b Smad1 Gabrq Sipa1l3 Aftph Or5b97 Doc2a 4930579G24Rik Iigp1 Bzw2 C1galt1 Ptges3l Ube2ql1 Rab3a Rasd2
Ldlrad1 Shisa3 Ltb4r2 Nckap5 Eif4e2 Mymx Tbrg1 Lsm6 Tmem231 Slc8b1 Klhl18 Inf2 Mip Npy6r Gpr183 Clca4b Jhy Jakmip1 Pde6g Cd244a Thada Ppm1e Pdzd4 Prss51 Rbm48
Pcdhga3 Gnb1 Rell2 Dock6 Dhcr7 Tac4 Gtf2h2 Ccn5 Mrpl10 Abcb7 Metap1 Ank2 Brca1 Folr1 Stfa2l1 Btf3l4 6030468B19Rik Fcamr Trpc2 Pik3ap1 Sdk2 Carf Plekho1 Wdr70 Or10ag57
Rnps1 Isl2 Catsper3 Rufy4 Mettl16 Hspa4 Or7a38 Or52n5 Procr Ces5a Nudt16l2 Ankle1 Wasf2 H2-Q7 Arglu1 Or10g1b Cfap161 Igll1 Cyria Cpa2 Klk12 Pim1 Oosp1 Tas2r119 Syne2
Urb2 Ccndbp1 Sass6 Ido2 Klhdc2 Slc61a1 Bbs5 Taco1 Or14j2 Gabrd Lrcol1 Vrk1 Crabp2 Defb42 Acsf2 Brpf3 Foxg1 Pdlim5 Klrb1 Kcnip4 Tc2n Crybg2 Ubl5 Tpte Zfp366
Slc10a6 Brf2 Max Dbn1 Pcnx1 Clec4a3 Slc28a2b Txndc17 Zbtb20 Mrm1 Nap1l4 Tceanc Hhla1 Hspa13 Wnt4 Rhpn2 2200002D01Rik Clmp Plxnc1 Rhebl1 Ola1 Slitrk4 Smarcad1 Crem Icosl
Nfat5 Teddm2 Ppp2r5c Irak2 Rel Helt Clcn1 Cct8l1 H2bw2 Zmym3 Rbfox2 Ripply1 Atrx Eif4enif1 Il17b Nlgn1 Ift70a2 H2-Q6 Ltap1 Comp Pet117 Or6c2b Irak1bp1 Tmeff2 Unk
Klk1b11 Nopchap1 Krabd3 Ube2g1 Fgd2 Fam186b Socs5 Ttc5 Bclaf1 Stk11 Wnt8a Cep135 C1ql3 Gja10 Smlr1 Cyp4a10 Krtcap3 H2bc27 Spem2 Atm Sdhb Gypc Ly75 Krt9 Kifbp
Hmg20b Atg9b Tusc1 Oxct2b Rab39b Chil4 Fam187a Tcerg1 Tex54 Hpd Sh2d3c H4c1 Atp7a Gm14496 Kpnb1 Ndp Vmn2r65 Rps6ka3 Plpbp Gatm Mis12 Dnah5 Noto Xylb Gimap9
Trim38 Rab29 Bpifb9b Slc25a30 Dusp19 Cdca7l Or1o3 Cfap36 Mgl2 Pla2g1b Eddm3b Asb17 Notch1 Xrcc6 Pamr1 Cebpzos Spdya Gmppa Rbck1 Skp2 Serpinb6b Sgcb Atp5mk Shisa9 Tmem202
Cd63 Lrfn3 Slc25a18 Slc13a2 Or4f57 Eif6 A630076J17Rik Prl3c1 Gigyf1 Dct Rab36 Jkamp Ttll13 H1f3 Usp8 Rnase2b Rad18 Cst5 H2-T5 Tnfrsf13b Akap13 Gm5108 Scamp4 Pkn1 Or10ag59
Gng12 Zfp455 Dhx33
